Organism: Mus musculus
Source: Enrichr library RNAseq Automatic GEO Signatures Mouse
Set type: genes differentially expressed between conditions of a GEO RNA-seq study

Up-regulated or higher (250):
Crebbp B3gnt3 Tll1 Supt5 Ank3 Zbtb49 Mxd1 Rnf38 Mypn Chd1l Arap3 Ptprb Prex2 Aebp1 Pcdh1 Obscn Scmh1 N4bp3 Epas1 Myh9 Trmt10a Sox13 Abcf2 Prkch Dock1
Rbm5 Dnaaf5 Synj2 Rab11b Atosa Mcl1 Gabbr1 Pnpla7 Slc4a8 Ablim3 Adh1 Psmc3 Sugp2 Lrg1 Rapgef5 Odf2 Ewsr1 Rnf214 Entpd1 Tpcn1 Nub1 Brwd3 Sfi1 Kcnu1 Mbd6
Oplah Tmem245 Abcc9 Carm1 Unc13b Ccdc9b Adgrg1 Hectd3 Gm29394 Shank3 Slc12a7 Prepl Tns1 Pan3 Ryr1 Scarb1 Pecam1 Ip6k3 Bag6 Sema3g Ppl Zfp7 Mecp2 Srp68 Cpm
Sik3 Crebrf Luzp1 Abcc4 Taok2 Mecom Pcdhb16 Tbc1d1 Mau2 Dock9 Pnpla2 Pik3c2a Plcb4 Tc2n Itpr3 Stat3 Thsd7a Notch4 Atg2a Rnpepl1 Jun Baz1b Rasal2 Rnf125 Adcy4
Zfp507 Vps13a Dnm3 Dmd Zfp407 Hectd4 Cdc14b Clec14a Wbp2 Ccdc9 Gm6283 Nrdc Galnt15 Arrb1 Nova2 Cdk16 Ly6c2 Pcyt1a Acacb Vps13d Jak3 Tsc1 Ncoa6 Zc3h6 Flt1
Kmt2e Sptbn5 Sh2d3c Usp54 Rapgef2 Slc9a8 Itga1 Kmt2b Kmt2d Zbtb16 Hecw2 Pcnt Adamts9 Nxpe4 Cblb Foxo3 Taf4 Fmo2 Klhdc3 3425401B19Rik Vps11 Tnrc6c Abca3 Pde4dip Kmt5b Agap2
Notch1 Tctn1 Ablim1 Epc1 Calcoco1 Rab27a Kat6b Prickle3 Ighmbp2 Per1 Mast2 Ptger4 Shroom4 Pitpnb Wnk2 Timeless Ets2 Hip1 Stk35 Plekhg2 Setd1b Asb16 Tacc2 Sympk Fry
Ccl28 Maco1 Sptb Rin3 Myot Gcn1 Cep85l Sec31b Svil Arrdc3 Tnfrsf10b Trappc9 Ipo13 Trappc12 Per2 Inpp5k Ddx46 Pigt Atp11c Rnf31 Vwf Lnx1 Ankhd1 Map2k7 Syt15
Arnt Acvr1b Mid1ip1 Ackr5 Cds2 Arhgef5 Sh2b3 Bmf Slc7a2 Prom1 Efnb2 Srcap Ahnak Abcf1 Med12 Ubr2 Srp72 Osmr Plbd2 Btbd3 Arhgef3 Sncaip Dipk2b Atg9a Hspa2
Fto Acer2 Zmat4 Mapk11 Dock6 Plin4 Lin7a Agrn Flnb Fmo1 Sema6a Acad10 Trrap Fryl Syt7 Dusp1 Adamtsl4 Gphr Tacc1 Top3b Fam193a Mylip Mmrn2 Trpm7

Down-regulated or lower (250):
1700001O22Rik, 4930579G24Rik, 6430550D23Rik, Acp5, Afg1l, Ak2, Akr1e1, Angptl1, Ankrd34a, Anp32a, Anxa5, Arf2, Arl5c, Armcx3, Arsi, Dok1, Asb17, Atl1, Aurka, B2m, Basp1, Bbs5, Blvra, Bnip1, Cacna1g,
Calhm5, Calm1, Cavin3, Ccdc102a, Ccdc134, Ccdc69, Ccl27a, Cd276, Cd40, Cd72, Cd83, Cdkn2c, Cept1, Cfap418, Chchd6, Chek2, Chst14, Ckb, Cks1b, Clec11a, Clta, Cmc4, Cmtm7, Col13a1, Col5a3,
Commd8, Crem, Crlf1, Cstb, Cyp1a1, Cyp51, Degs1, Dhrs3, Dnaaf10, Dram1, Dynlt2b, E130308A19Rik, Eaf1, Ecrg4, Efhd1, Eif3s6-ps4, Emc8, Entpd2, Exosc9, F3, Faap20, Fam110b, Fam20c, Fancl, Fbxl15,
Fen1, Fgd3, Fgfbp3, Foxo6, Fzd9, Gfod2, Ggh, Gimap3, Gm10175, Gm10231, Gm10232, Gm10243, Gm10273, Gm10284, GM11518, Gm12439, Gm14017, Gm14173, GM20390, Gm26712, Gm2830, Gm2897, Gm7329, Golt1b, Gpx8,
Gramd2b, Grem2, Grtp1, Gtf2f1, H1f0, H1f2, H2-Q6, Has2, Hepacam2, Hexb, Hmgn1, Hmox2, Hpf1, Ift20, Ikbip, Insig1, Katna1, Kazald1, Kbtbd3, Kdelr2, Kdelr3, Klhl13, Laptm4b, Larp7, Lbhd1,
Lgals1, Lig4, Lime1, Lingo3, Lmnb2, Lrrc27, Lrrc42, Lyset, Maf, Mboat1, Mcfd2, Mdp1, Me2, Med19, Med7, Mmp23, Mrpl45, Mrps31, Myl12b, Myl6b, Nat14, Ncaph, Ncbp2, Nck2, Ncs1,
Ndufa11b, Ndufaf7, Nmbr, Nme4, Npl, Nup35, Nup43, Oaf, Ormdl1, Ostc, Ostn, Pdcd5-ps, Pdlim4, Pgbd1, Pigc, Pja1, Polr2f, Polr3g, Ppil1, Ppp1r14a, Psmb10, Ptges, Ptrh2, Qpct, Qprt,
Rab9, Rbfa, Rcn3, Relt, Rfc3, Rgs10, Rida, Rnf8, RP23-234F23.1, Rpa3, Rpl35a-ps2, Rpl35a-ps3, Rpl35a-ps4, Rpl35a-ps6, S100a4, Samd13, Sap30, Scml4, Scpep1, Sec22b, Sec61b, Selenoh, Serf1, Sh3bp5, Slbp,
Slc10a7, Slc18a2, Slc22a3, Slc30a6, Slc6a2, Smtnl2, Snapc1, Snrnp27, Snrpd1, Snx24, Snx6, Socs1, Spon2, Spryd4, Srcin1, Stmn4, Stx7, Sybu, Syp, Tceal9, Tgtp2, Them4, Timm21, Tmem119, Tmem135,
Tmem237, Tmem41a, Tmem50b, Tnfaip2, Tnfaip8, Tpst1, Trf, Trim13, Trim5, Trmt10c, Tspyl4, Tssc4, Txndc5, Ublcp1, Unc13c, Uqcc3, Utp3, Vkorc1, Wls, Xlr3a, Rad51, Zfp125, Zfp239, Zfp286, Zup1

Gene set: Skeletal Atrophy Cancer-Cachexia Tumor-Bearing GSE114820 1
Study: GSE114820
